Gene set: CPC001 VCAP 24H-luzindole-10.0
Species: Homo sapiens
Database: Enrichr library LINCS L1000 Chem Pert
Set type: genes differentially expressed after treatment with a drug or compound
Resource: https://clue.io/

Up-regulated or higher (7):
ALDH6A1, BLOC1S1, CDC14B, ENPP1, HESX1, OPLAH, TMCO1

Down-regulated or lower (2):
- MVB12B (multivesicular body subunit 12B)
- CD40 (CD40 molecule)
